# CANT1

Organism: Homo sapiens
Source: CM4AI KOLF21J CRISPRi Gene Perturbation Atlas, Harmonizome

Up-regulated genes (190):
ABCA4 ACER1 ADAM18 AKNAD1 AKR7L ALDOB ALPK2 ANKRD62 ANXA1 ARHGAP23 ASB15 ASCL2 ATP1A4 AZGP1 BSND C10orf53 C16orf90 C1orf105 C4orf54 C5orf47 C8orf90 CALML6 CAMP CARD16 CASP2
CASS4 CC2D1B CCDC88A CD3D CDRT15L2 CFAP157 CHRM1 CHRM4 CMPK2 CPB2 CPHXL2 CTAGE1 CXorf58 CYP2D6 DDN DEFB135 DERPC DHH EDN2 EOMES ESAM FABP12 FGB FSD1L FUT6
G6PC1 GAD2 GALR2 GARIN6 GATA5 GDF9 GFRA4 GP1BB GRAP GRAP2 GRIA2 GUCY1B1 HINFP HNRNPR IFIT1B IL16 IL18 IL5 IL6 ING1 IQCF3 KCNN4 KL KLRK1 KRT82
LDLRAD1 LMOD3 LOC124906892 MAGEB17 MAGEC3 MDFIC2 MEIS2 MEPE MMP20 MMS19 MROH2A MSH2 MYOZ2 NDST4 NEB NEU4 NEURL3 NGB NLRP6 NMBR NPAP1 NPPC OAS2 OR2A2 OR4M2
OR56B1 OR6B3 OR7C1 PARVB PAX9 PCDHAC2 PCDHGA2 PDCL3 PDZD9 PLD4 PPY PRDX4 PRM1 PROC PRR18 PRR20G PRSS55 PSMB4 PTCRA PTGR1 PTP4A1 RAD9B RAP2B REELD1 RFX6
RGR RGS13 RHCG RIMBP2 RNASE6 RNF17 RPL4 RXFP4 SCEL SCN10A SCN3A SCNN1B SCRT1 SDE2 SECTM1 SELENOH SGPP2 SIGLEC9 SLA SLC22A10 SLC22A17 SLC22A7 SLC25A41 SLC35E2B SLC5A1
SLC7A13 SMIM23 SMIM31 SMPD1 SOWAHB SP7 STARD4 STYXL2 SULT1A4 SYT16 TAF1C TBC1D22A TC2N TEKT1 TFDP2 TGM1 THEMIS TIMD4 TLR6 TMEM132D TMEM156 TMEM212 TMEM270 TMEM60 TNIP3
TPSG1 TREML1 TRIM50 TRIM55 TSPO2 UBE2U UGT1A1 USP26 VSX1 WFDC2 XCL1 XIRP2 ZNF208 ZNF33B ZNF648
